Gene set: tiaprofenic acid-4091
Species: Homo sapiens
Database: Harmonizome dataset CMAP Signatures of Differentially Expressed Genes for Small Molecules
Set type: small molecule perturbation
Association: gene-small molecule associations by differential expression of gene following small molecule perturbation
Measurement: gene expression by microarray

Increased expression (98):
ADCY10, ADRA1A, ALDH6A1, ALOX5, APOB, APOC4, ATXN3L, BEST1, BHMT2, BLK, BMP3, C11orf16, C8A, CCL5, CD244, CEACAM3, CEACAM7, CERS4, CHRNA6, COL14A1, CRHR2, CYP4F8, DAAM2, ELOA2, ESR1,
ETV3, EXOSC1, FGF18, GABRQ, GAS7, GIP, GJA8, GRM8, GUCA2A, GUCY1A2, GYPC, HFE, HOXD13, HPR, HSPB3, INPP4A, ITGB8, KCNF1, KLK2, KRTAP5-9, LEFTY2, LEP, LGALS4, LIMD2, MAPK8IP1,
MBD2, MTHFR, NCF1C, NEURL1, NMUR1, NOTCH4, NOX4, OLIG2, OMD, PBX1, PBX2, PBXIP1, PCDH11Y, PDE12, PHF3, PIGO, PKD2L2, PNMA8A, POM121, POM121L2, PPARD, PPP1R1A, PRTN3, RDH8, RET,
RFX2, RNF126P1, RRH, SEMA6B, SLC15A1, SLC45A2, SPACA9, SPANXC, SPART, SPOCK3, SPRR2B, SRPK3, ST8SIA4, SUGP1, SULT1E1, TACR1, TESPA1, TP53AIP1, TPP1, TRGV5, TRPC4, WNT3, ZNF613

Decreased expression (95):
- ABCA3 (ATP binding cassette subfamily A member 3)
- ADCY6 (adenylate cyclase 6)
- AEN (apoptosis enhancing nuclease)
- ARHGEF16 (Rho guanine nucleotide exchange factor 16)
- ARSJ (arylsulfatase family member J)
- AXIN1 (axin 1)
- BACH2 (BACH transcriptional regulator 2)
- BICC1 (BicC family RNA binding protein 1)
- CCT6B (chaperonin containing TCP1 subunit 6B)
- CD79B (CD79b molecule)
- CHCHD7 (coiled-coil-helix-coiled-coil-helix domain containing 7)
- CINP (cyclin dependent kinase 2 interacting protein)
- CLDN15 (claudin 15)
- CLUHP3 (CLUH pseudogene 3)
- CNGB3 (cyclic nucleotide gated channel subunit beta 3)
- CNN1 (calponin 1)
- CSRNP3 (cysteine and serine rich nuclear protein 3)
- CTC1 (CST telomere replication complex component 1)
- CWF19L1 (CWF19 like cell cycle control factor 1)
- CYB5R2 (cytochrome b5 reductase 2)
- CYP7B1 (cytochrome P450 family 7 subfamily B member 1)
- DNAJC24 (DnaJ heat shock protein family (Hsp40) member C24)
- DNAL4 (dynein axonemal light chain 4)
- ECE1 (endothelin converting enzyme 1)
- ENTPD7 (ectonucleoside triphosphate diphosphohydrolase 7)
- ERMAP (erythroblast membrane associated protein (Scianna blood group))
- ETS1 (ETS proto-oncogene 1, transcription factor)
- EYA3 (EYA transcriptional coactivator and phosphatase 3)
- FBXL7 (F-box and leucine rich repeat protein 7)
- FBXO2 (F-box protein 2)
- FBXW7 (F-box and WD repeat domain containing 7)
- FGF1 (fibroblast growth factor 1)
- GABBR1 (gamma-aminobutyric acid type B receptor subunit 1)
- GIT1 (GIT ArfGAP 1)
- HDAC7 (histone deacetylase 7)
- HIRA (histone cell cycle regulator)
- HOXA1 (homeobox A1)
- HOXA6 (homeobox A6)
- HSF2BP (heat shock transcription factor 2 binding protein)
- IFI6 (interferon alpha inducible protein 6)
- IFT140 (intraflagellar transport 140)
- IPO8 (importin 8)
- ISYNA1 (inositol-3-phosphate synthase 1)
- KIFC3 (kinesin family member C3)
- KRT86 (keratin 86)
- LAMA5 (laminin subunit alpha 5)
- LMNB1 (lamin B1)
- LRP4 (LDL receptor related protein 4)
- MAGEF1 (MAGE family member F1)
- MBTPS2 (membrane bound transcription factor peptidase, site 2)
- MFSD6 (major facilitator superfamily domain containing 6)
- MON1B (MON1 vesicular trafficking associated B)
- MRM1 (mitochondrial rRNA methyltransferase 1)
- MTCP1 (mature T cell proliferation 1)
- MXD3 (MAX dimerization protein 3)
- NFKBIL1 (NFKB inhibitor like 1)
- NME3 (NME/NM23 nucleoside diphosphate kinase 3)
- NOL12 (nucleolar protein 12)
- NT5DC3 (5'-nucleotidase domain containing 3)
- OR7E47P (olfactory receptor family 7 subfamily E member 47 pseudogene)
- PAIP2B (poly(A) binding protein interacting protein 2B)
- PCDHGB5 (protocadherin gamma subfamily B, 5)
- PIK3R2 (phosphoinositide-3-kinase regulatory subunit 2)
- POLE (DNA polymerase epsilon, catalytic subunit)
- PPP4R3B (protein phosphatase 4 regulatory subunit 3B)
- PTK7 (protein tyrosine kinase 7 (inactive))
- PXMP4 (peroxisomal membrane protein 4)
- RECQL4 (RecQ like helicase 4)
- RPL23AP32 (ribosomal protein L23a pseudogene 32)
- RUNDC3B (RUN domain containing 3B)
- RUSC2 (RUN and SH3 domain containing 2)
- SCN8A (sodium voltage-gated channel alpha subunit 8)
- SETDB1 (SET domain bifurcated histone lysine methyltransferase 1)
- SIRAL2 (SIR2 antiphage like 2)
- SIX1 (SIX homeobox 1)
- SLC16A6 (solute carrier family 16 member 6)
- SLC36A1 (solute carrier family 36 member 1)
- SNIP1 (Smad nuclear interacting protein 1)
- SSTR4 (somatostatin receptor 4)
- TAB1 (TGF-beta activated kinase 1 (MAP3K7) binding protein 1)
- TENM4 (teneurin transmembrane protein 4)
- TMEM209 (transmembrane protein 209)
- TMSB15A (thymosin beta 15A)
- TRAF2 (TNF receptor associated factor 2)
- TSPAN2 (tetraspanin 2)
- UAP1L1 (UDP-N-acetylglucosamine pyrophosphorylase 1 like 1)
- USP18 (ubiquitin specific peptidase 18)
- WDR4 (WDR4 tRNA N7-guanosine methyltransferase non-catalytic subunit)
- XPNPEP3 (X-prolyl aminopeptidase 3)
- ZNF10 (zinc finger protein 10)
- ZNF137P (zinc finger protein 137, pseudogene)
- ZNF280D (zinc finger protein 280D)
- ZNF34 (zinc finger protein 34)
- ZNF408 (zinc finger protein 408)
- ZNF76 (zinc finger protein 76)
